BA-13-CC32_0.1uM
Homo sapiens, Harmonizome dataset NIBR DRUG-seq U2OS MoA Box Gene Expression Profiles

Dose=0.1uM, [(3R)-1-[2-oxo-2-(pyrimidin-4-ylamino)ethyl]-1-azoniabicyclo[2.2.2]octan-3-yl] 2-hydroxy-2,2-dithiophen-2-ylacetate, Muscarinic M3 Antagonists;Muscarinic M1 Antagonists;Muscarinic M2 Antagonists targeting CHRM3 (Novartis, 86611385)

Link: https://pubchem.ncbi.nlm.nih.gov/compound/86611385
Set type: drug perturbation
Association: gene-drug perturbation associations by differential expression of gene following drug perturbation
Measurement: gene expression by RNA-seq

Increased expression (9):
RPL32, RPS29, TMEM9, RPL37, RPL41, RPLP2, FAU, NDUFA9, RPL31

Decreased expression (2):
NFKBIA, KPNB1
